3-acetylcoumarin-5624
Homo sapiens, Harmonizome dataset CMAP Signatures of Differentially Expressed Genes for Small Molecules

Set type: small molecule perturbation
Association: gene-small molecule associations by differential expression of gene following small molecule perturbation
Measurement: gene expression by microarray

Increased expression (99):
- ACBD4 (acyl-CoA binding domain containing 4)
- ADH1B (alcohol dehydrogenase 1B (class I), beta polypeptide)
- AK1 (adenylate kinase 1)
- ALDOB (aldolase, fructose-bisphosphate B)
- ARHGEF28 (Rho guanine nucleotide exchange factor 28)
- ARL3 (ARF like GTPase 3)
- ARSD (arylsulfatase D)
- BGN (biglycan)
- CA5B (carbonic anhydrase 5B)
- CADM4 (cell adhesion molecule 4)
- CASP4 (caspase 4)
- CD22 (CD22 molecule)
- CDK18 (cyclin dependent kinase 18)
- CDKL5 (cyclin dependent kinase like 5)
- CEACAM3 (CEA cell adhesion molecule 3)
- CEP295 (centrosomal protein 295)
- CFAP45 (cilia and flagella associated protein 45)
- CLCN4 (Cl-/H+ antiporter 4)
- CLEC4A (C-type lectin domain family 4 member A)
- COL4A3 (collagen type IV alpha 3 chain)
- CR1 (complement C3b/C4b receptor 1 (Knops blood group))
- CRYBG2 (crystallin beta-gamma domain containing 2)
- CSF1 (colony stimulating factor 1)
- CSHL1 (chorionic somatomammotropin hormone like 1)
- CTNNA1 (catenin alpha 1)
- CYP1A1 (cytochrome P450 family 1 subfamily A member 1)
- CYP1B1 (cytochrome P450 family 1 subfamily B member 1)
- DCTN1 (dynactin subunit 1)
- DGKQ (diacylglycerol kinase theta)
- DHX34 (DExH-box helicase 34)
- DPF1 (double PHD fingers 1)
- EVA1B (eva-1 homolog B)
- F13A1 (coagulation factor XIII A chain)
- FBXW4P1 (F-box and WD repeat domain containing 4 pseudogene 1)
- FCER1G (Fc epsilon receptor Ig)
- FHIT (fragile histidine triad diadenosine triphosphatase)
- FXYD2 (FXYD domain containing ion transport regulator 2)
- FXYD7 (FXYD domain containing ion transport regulator 7)
- GNG11 (G protein subunit gamma 11)
- GPR162 (G protein-coupled receptor 162)
- GRM1 (glutamate metabotropic receptor 1)
- HR (HR lysine demethylase and nuclear receptor corepressor)
- ING4 (inhibitor of growth family member 4)
- ITPR1 (inositol 1,4,5-trisphosphate receptor type 1)
- JCAD (junctional cadherin 5 associated)
- KCNIP1 (potassium voltage-gated channel interacting protein 1)
- KRT85 (keratin 85)
- LAMP1 (lysosome associated membrane protein 1)
- LHX2 (LIM homeobox 2)
- LILRB1 (leukocyte immunoglobulin like receptor B1)
- LINC00260 (long independently transcribed non-coding RNA 260)
- MAFF (MAF bZIP transcription factor F)
- MAP2K7 (mitogen-activated protein kinase kinase 7)
- MEGF6 (multiple EGF like domains 6)
- MTRF1L (mitochondrial translation release factor 1 like)
- NCOR2 (nuclear receptor corepressor 2)
- NOP14-AS1 (NOP14 antisense RNA 1)
- NRF1 (nuclear respiratory factor 1)
- OPRM1 (opioid receptor mu 1)
- OR2B6 (olfactory receptor family 2 subfamily B member 6)
- OR2S2 (olfactory receptor family 2 subfamily S member 2)
- PAPPA (pappalysin 1)
- PAX2 (paired box 2)
- PCDH9 (protocadherin 9)
- PLA2G1B (phospholipase A2 group IB)
- PLEKHA2 (pleckstrin homology domain containing A2)
- PNPLA4 (patatin like domain 4, phospholipase and triacylglycerol lipase)
- POLL (DNA polymerase lambda)
- POU3F4 (POU class 3 homeobox 4)
- PPP1R12B (protein phosphatase 1 regulatory subunit 12B)
- RAB6B (RAB6B, member RAS oncogene family)
- RARB (retinoic acid receptor beta)
- REEP2 (receptor accessory protein 2)
- RIF1 (replication timing regulatory factor 1)
- RNF126P1 (ring finger protein 126 pseudogene 1)
- RPL35A (ribosomal protein L35a)
- RUNX1 (RUNX family transcription factor 1)
- SCNN1G (sodium channel epithelial 1 subunit gamma)
- SLC2A9 (solute carrier family 2 member 9)
- SOAT2 (sterol O-acyltransferase 2)
- SPRR2B (small proline rich protein 2B)
- SSX1 (SSX family member 1)
- STK11 (serine/threonine kinase 11)
- SYNDIG1 (synapse differentiation inducing 1)
- TAF5L (TATA-box binding protein associated factor 5 like)
- TAPBP (TAP binding protein)
- TFEC (transcription factor EC)
- TMEM176B (transmembrane protein 176B)
- TNFRSF9 (TNF receptor superfamily member 9)
- TNKS (tankyrase)
- TNP2 (transition protein 2)
- TRIM10 (tripartite motif containing 10)
- VCAN (versican)
- WNT16 (Wnt family member 16)
- WSCD1 (WSC domain sialate O sulfotransferase 1)
- ZNF214 (zinc finger protein 214)
- ZNF440 (zinc finger protein 440)
- ZNF821 (zinc finger protein 821)
- ZSCAN2 (zinc finger and SCAN domain containing 2)

Decreased expression (99):
- ABCB8 (ATP binding cassette subfamily B member 8)
- AHNAK2 (AHNAK nucleoprotein 2)
- ARR3 (arrestin 3)
- ATAT1 (alpha tubulin acetyltransferase 1)
- BET1L (Bet1 golgi vesicular membrane trafficking protein like)
- C14orf93 (chromosome 14 open reading frame 93)
- C22orf46P (chromosome 22 open reading frame 46, pseudogene)
- CARF (calcium responsive transcription factor)
- CES3 (carboxylesterase 3)
- CFD (complement factor D)
- CHRNB2 (cholinergic receptor nicotinic beta 2 subunit)
- CIDEB (cell death inducing DFFA like effector b)
- CPED1 (cadherin like and PC-esterase domain containing 1)
- CRIP1 (cysteine rich protein 1)
- CYP2B7P (cytochrome P450 family 2 subfamily B member 7, pseudogene)
- DAGLA (diacylglycerol lipase alpha)
- DCAF4 (DDB1 and CUL4 associated factor 4)
- DDX54 (DEAD-box helicase 54)
- DEAF1 (DEAF1 transcription factor)
- DGKE (diacylglycerol kinase epsilon)
- EFNA3 (ephrin A3)
- EPX (eosinophil peroxidase)
- ERN1 (endoplasmic reticulum to nucleus signaling 1)
- ERN2 (endoplasmic reticulum to nucleus signaling 2)
- F9 (coagulation factor IX)
- FBXL6 (F-box and leucine rich repeat protein 6)
- FLJ22184
- GADD45G (growth arrest and DNA damage inducible gamma)
- GALNT12 (polypeptide N-acetylgalactosaminyltransferase 12)
- GFI1 (growth factor independent 1 transcriptional repressor)
- GFPT2 (glutamine--fructose-6-phosphate transaminase 2)
- GNAT2 (G protein subunit alpha transducin 2)
- GPRIN2 (G protein regulated inducer of neurite outgrowth 2)
- GTPBP2 (GTP binding protein 2)
- H1-3 (H1.3 linker histone, cluster member)
- HEY2 (hes related family bHLH transcription factor with YRPW motif 2)
- HOXA4 (homeobox A4)
- HOXC10 (homeobox C10)
- HOXC8 (homeobox C8)
- IGSF6 (immunoglobulin superfamily member 6)
- IL12RB1 (interleukin 12 receptor subunit beta 1)
- IL1RAPL2 (interleukin 1 receptor accessory protein like 2)
- IRF7 (interferon regulatory factor 7)
- IRF9 (interferon regulatory factor 9)
- ITGA10 (integrin subunit alpha 10)
- ITGA3 (integrin subunit alpha 3)
- KCNN2 (potassium calcium-activated channel subfamily N member 2)
- KRT15 (keratin 15)
- KRT6B (keratin 6B)
- LEFTY1 (left-right determination factor 1)
- LIN7A (lin-7 cell polarity scaffold A)
- LINC03124 (long independently transcribed non-coding RNA 3124)
- LLPH (LLP homolog, long-term synaptic facilitation factor)
- LOXL3 (lysyl oxidase like 3)
- LRP5L (LDL receptor related protein 5 like (pseudogene))
- LZTS3 (leucine zipper tumor suppressor family member 3)
- MGC12488
- MRNIP (MRN complex interacting protein)
- NEUROD1 (neuronal differentiation 1)
- NXPH4 (neurexophilin 4)
- OAS3 (2'-5'-oligoadenylate synthetase 3)
- PCDHA9 (protocadherin alpha 9)
- PDE6C (phosphodiesterase 6C)
- PGR (progesterone receptor)
- PODXL2 (podocalyxin like 2)
- RAB3IL1 (RAB3A interacting protein like 1)
- RHOBTB2 (Rho related BTB domain containing 2)
- RIGI (RNA sensor RIG-I)
- RPH3A (rabphilin 3A)
- RUNDC3B (RUN domain containing 3B)
- S100A7 (S100 calcium binding protein A7)
- SAG (S-antigen visual arrestin)
- SAMD9 (sterile alpha motif domain containing 9)
- SCD5 (stearoyl-CoA desaturase 5)
- SDC3 (syndecan 3)
- SIRT6 (sirtuin 6)
- SIX1 (SIX homeobox 1)
- SLC41A3 (solute carrier family 41 member 3)
- SLC7A2 (solute carrier family 7 member 2)
- SMIM14 (small integral membrane protein 14)
- SNTA1 (syntrophin alpha 1)
- STARD3 (StAR related lipid transfer domain containing 3)
- STARD5 (StAR related lipid transfer domain containing 5)
- STRA6 (signaling receptor and transporter of retinol STRA6)
- SULT1B1 (sulfotransferase family 1B member 1)
- SULT4A1 (sulfotransferase family 4A member 1)
- TAF15 (TATA-box binding protein associated factor 15)
- TAOK1 (TAO kinase 1)
- TGFBR3 (transforming growth factor beta receptor 3)
- THBS3 (thrombospondin 3)
- THNSL2 (threonine synthase like 2)
- TRPC5 (transient receptor potential cation channel subfamily C member 5)
- ZNF134 (zinc finger protein 134)
- ZNF136 (zinc finger protein 136)
- ZNF205 (zinc finger protein 205)
- ZNF250 (zinc finger protein 250)
- ZNF484 (zinc finger protein 484)
- ZNF711 (ZFX family zinc finger ZNF711)
- ZNF750 (zinc finger protein 750)
